# Lipoic acid_Panc 03.27

Organism: Homo sapiens
Source: Harmonizome dataset Tahoe Therapeutics Tahoe 100M Perturbation Atlas
Set type: drug perturbation
Association: gene-drug perturbation associations by differential expression of gene following drug perturbation
Measurement: gene expression by RNA-seq

Lipoic acid perturbation in Panc 03.27 cell line (Tahoe Therapeutics)

Increased expression (100):
INTS6, ZSWIM6, HIVEP2, ABTB2, BCAR3, LMO7, HDAC9, TJP1, MYO1E, HSP90AA1, DCBLD2, MYO5B, SAMD4A, PDLIM5, SEPTIN9, HERC4, PPARD, N4BP2L2, MUC4, GULP1, EGFR, GBE1, GOLGB1, ADAMTS9, AKAP12,
VEGFA, TBC1D8, AREG, FZR1, SMAD3, AGAP1, SIK3, BACE2, ITGA2, WWC1, CTNNA1, JARID2, NCEH1, PCNX4, NR3C1, SHB, SYT14, SPTAN1, SEMA3A, EEF1A1, RIMKLB, PATJ, IMMP2L, ZC3H12C, PCLO,
AKAP13, MACC1, SGMS2, ZNF644, BCAS3, EPC2, CASK, HNRNPC, CTBP2, MYEOV, ZHX2, HSPA8, RPS2, RAB7A, NFKB1, NEDD4L, AEBP2, VPS13B, MACF1, EPB41L5, TGFB2, PIK3R3, HIVEP1, LPP, MAST4,
VGLL3, PITPNC1, MYO6, CD59, HOMER1, CPEB4, SFPQ, BRD2, GATAD2A, THSD4, RAPGEF2, DDX5, LATS2, SLC12A2, SIPA1L1, KYNU, RPS12, RCOR1, PLSCR1, MPRIP, UBAP2, FAM107B, MCL1, SHANK2, NABP1

Decreased expression (100):
- GAPDH (glyceraldehyde-3-phosphate dehydrogenase)
- PTMA (prothymosin alpha)
- TMSB4X (thymosin beta 4 X-linked)
- TMSB10 (thymosin beta 10)
- PARP14 (poly(ADP-ribose) polymerase family member 14)
- YWHAZ (tyrosine 3-monooxygenase/tryptophan 5-monooxygenase activation protein zeta)
- AHNAK (AHNAK nucleoprotein)
- ERO1A (endoplasmic reticulum oxidoreductase 1 alpha)
- GPRC5A (G protein-coupled receptor class C group 5 member A)
- PGK1 (phosphoglycerate kinase 1)
- CD2AP (CD2 associated protein)
- EMP1 (epithelial membrane protein 1)
- KRT19 (keratin 19)
- TMEM123 (transmembrane protein 123)
- HSP90B1 (heat shock protein 90 beta family member 1)
- NPEPPS (aminopeptidase puromycin sensitive)
- EZR (ezrin)
- RUNX1 (RUNX family transcription factor 1)
- RPLP1 (ribosomal protein lateral stalk subunit P1)
- CANX (calnexin)
- TOP2A (DNA topoisomerase II alpha)
- PABPC1 (poly(A) binding protein cytoplasmic 1)
- HSPA5 (heat shock protein family A (Hsp70) member 5)
- F3 (coagulation factor III, tissue factor)
- ANLN (anillin, actin binding protein)
- KRT18 (keratin 18)
- NDRG1 (N-myc downstream regulated 1)
- S100A6 (S100 calcium binding protein A6)
- DLG1 (discs large MAGUK scaffold protein 1)
- LOC112694756 (uncharaterized LOC112694756)
- LY6E (lymphocyte antigen 6 family member E)
- S100A10 (S100 calcium binding protein A10)
- HMGA1 (high mobility group AT-hook 1)
- FN1 (fibronectin 1)
- TSC22D2 (TSC22 domain family member 2)
- LAMA4 (laminin subunit alpha 4)
- HIF1A (hypoxia inducible factor 1 subunit alpha)
- TPI1 (triosephosphate isomerase 1)
- KRT7 (keratin 7)
- KRT17 (keratin 17)
- MKI67 (marker of proliferation Ki-67)
- RNF213 (ring finger protein 213)
- RPL35A (ribosomal protein L35a)
- TPM4 (tropomyosin 4)
- HLA-B (major histocompatibility complex, class I, B)
- RLF (RLF zinc finger)
- ANXA2 (annexin A2)
- SERPINB1 (serpin family B member 1)
- FUT8 (fucosyltransferase 8)
- ITGB1 (integrin subunit beta 1)
- CAV1 (caveolin 1)
- H1-0 (H1.0 linker histone)
- SMC4 (structural maintenance of chromosomes 4)
- EPS8 (EGFR pathway substrate 8, signaling adaptor)
- FCHSD2 (FCH and double SH3 domains 2)
- KDM3A (lysine demethylase 3A)
- LDHA (lactate dehydrogenase A)
- DEK (DEK proto-oncogene)
- RAD21 (RAD21 cohesin complex component)
- FTH1 (ferritin heavy chain 1)
- FOSL1 (FOS like 1, AP-1 transcription factor subunit)
- HLA-A (major histocompatibility complex, class I, A)
- PKM (pyruvate kinase M1/2)
- IFI27 (interferon alpha inducible protein 27)
- TXNIP (thioredoxin interacting protein)
- WSB1 (WD repeat and SOCS box containing 1)
- FNDC3B (fibronectin type III domain containing 3B)
- SLC25A36 (solute carrier family 25 member 36)
- RBPJ (recombination signal binding protein for immunoglobulin kappa J region)
- NAMPT (nicotinamide phosphoribosyltransferase)
- WDR45B (WD repeat domain 45B)
- RPL19 (ribosomal protein L19)
- NUCKS1 (nuclear casein kinase and cyclin dependent kinase substrate 1)
- DDIT4 (DNA damage inducible transcript 4)
- ECT2 (epithelial cell transforming 2)
- PPDPF (pancreatic progenitor cell differentiation and proliferation factor)
- MT2A (metallothionein 2A)
- TNFSF10 (TNF superfamily member 10)
- HSP90AB1 (heat shock protein 90 alpha family class B member 1)
- XPO1 (exportin 1)
- DIAPH3 (diaphanous related formin 3)
- EHF (ETS homologous factor)
- PARP4 (poly(ADP-ribose) polymerase family member 4)
- RPS19 (ribosomal protein S19)
- PRRC2C (proline rich coiled-coil 2C)
- B4GALT5 (beta-1,4-galactosyltransferase 5)
- HLA-E (major histocompatibility complex, class I, E)
- OGA (O-GlcNAcase)
- TXNRD1 (thioredoxin reductase 1)
- KPNB1 (karyopherin subunit beta 1)
- HLA-C (major histocompatibility complex, class I, C)
- RBM25 (RNA binding motif protein 25)
- CALR (calreticulin)
- TM4SF1 (transmembrane 4 L six family member 1)
- ACTN4 (actinin alpha 4)
- SPATS2L (spermatogenesis associated serine rich 2 like)
- RPS6 (ribosomal protein S6)
- NT5C2 (5'-nucleotidase, cytosolic II)
- ERC2 (ELKS/RAB6-interacting/CAST family member 2)
- ANKRD10 (ankyrin repeat domain 10)
